# BRD-K05197617_-666_MCF7_6.0_h_10.0_um

Organism: Homo sapiens
Source: Harmonizome dataset LINCS L1000 CMAP Signatures of Differentially Expressed Genes for Small Molecules
Set type: small molecule perturbation
Association: gene-small molecule associations by differential expression of gene following small molecule perturbation
Measurement: gene expression by L1000 assay

Increased expression (66):
- 1060P11.3
- LTF (lactotransferrin)
- FKBP14 (FKBP prolyl isomerase 14)
- CREB3L2 (cAMP responsive element binding protein 3 like 2)
- TMEM100 (transmembrane protein 100)
- CXCL8 (C-X-C motif chemokine ligand 8)
- HSP90B1 (heat shock protein 90 beta family member 1)
- PDIA4 (protein disulfide isomerase family A member 4)
- CHAC1 (ChaC glutathione specific gamma-glutamylcyclotransferase 1)
- DNAJB9 (DnaJ heat shock protein family (Hsp40) member B9)
- FKBP11 (FKBP prolyl isomerase 11)
- H1-0 (H1.0 linker histone)
- GLRX (glutaredoxin)
- PRG2 (proteoglycan 2, pro eosinophil major basic protein)
- SRGN (serglycin)
- PSAT1 (phosphoserine aminotransferase 1)
- TMEM45A (transmembrane protein 45A)
- LCN2 (lipocalin 2)
- XPNPEP1 (X-prolyl aminopeptidase 1)
- LMO4 (LIM domain only 4)
- HYOU1 (hypoxia up-regulated 1)
- MBNL2 (muscleblind like splicing regulator 2)
- TIPARP (TCDD inducible poly(ADP-ribose) polymerase)
- DDIT4 (DNA damage inducible transcript 4)
- MPO (myeloperoxidase)
- VCAN (versican)
- RNF167 (ring finger protein 167)
- MINK1 (misshapen like kinase 1)
- MMP12 (matrix metallopeptidase 12)
- TPSAB1 (tryptase alpha/beta 1)
- DUSP1 (dual specificity phosphatase 1)
- BANK1 (B cell scaffold protein with ankyrin repeats 1)
- IFRD1 (interferon related developmental regulator 1)
- CLC (Charcot-Leyden crystal galectin)
- EDEM1 (ER degradation enhancing alpha-mannosidase like protein 1)
- MS4A3 (membrane spanning 4-domains A3)
- WARS1 (tryptophanyl-tRNA synthetase 1)
- ARNT2 (aryl hydrocarbon receptor nuclear translocator 2)
- CLEC11A (C-type lectin domain containing 11A)
- DEFA4 (defensin alpha 4)
- STC2 (stanniocalcin 2)
- CALU (calumenin)
- MID1IP1 (MID1 interacting protein 1)
- PTP4A1 (protein tyrosine phosphatase 4A1)
- S100P (S100 calcium binding protein P)
- CXCL1 (C-X-C motif chemokine ligand 1)
- HERPUD1 (homocysteine inducible ER protein with ubiquitin like domain 1)
- TPSB2 (tryptase beta 2)
- CCL20 (C-C motif chemokine ligand 20)
- ASS1 (argininosuccinate synthase 1)
- EIF2AK3 (eukaryotic translation initiation factor 2 alpha kinase 3)
- SHMT2 (serine hydroxymethyltransferase 2)
- CKAP4 (cytoskeleton associated protein 4)
- ALOX5 (arachidonate 5-lipoxygenase)
- HLA-DQA1 (major histocompatibility complex, class II, DQ alpha 1)
- ELANE (elastase, neutrophil expressed)
- NUCB2 (nucleobindin 2)
- CITED2 (Cbp/p300 interacting transactivator with ED-rich tail 2)
- S100A12 (S100 calcium binding protein A12)
- RND3 (Rho family GTPase 3)
- TBX3 (T-box transcription factor 3)
- DDIT3 (DNA damage inducible transcript 3)
- ARMCX3 (armadillo repeat containing X-linked 3)
- RCBTB2 (RCC1 and BTB domain containing protein 2)
- GFPT1 (glutamine--fructose-6-phosphate transaminase 1)
- ASNS (asparagine synthetase (glutamine-hydrolyzing))

Decreased expression (49):
ABCB6 ABHD2 AK4 AKR1C1 AKR1C2 AKR1C3 APOD CD93 CHRDL1 CNPY3 COL4A2 CTSH CXCL10 CXCL12 CXCL9 EGR2 ESR1 FDFT1 GLUL GPM6A GPRC5A IGFBP6 INSIG1 JCHAIN KANK1
KRT19 LDLR MAFB MAGEA12 MAGEA3 MAGEA6 MEIS1 MFAP5 NPY1R NRCAM NRIP1 NRN1 PIK3R1 PLCB1 RUFY3 SCD SELENOP SQLE TFF3 TLR4 TMEM14A TSPAN8 XBP1 ZFPM2
